Organism: Homo sapiens
Source: Harmonizome dataset CM4AI KOLF21J CRISPRi Gene Perturbation Atlas
Set type: gene perturbation
Association: gene-gene perturbation associations by differential expression of gene A following perturbation of gene B
Measurement: gene expression by RNA-seq

Increased expression (226):
TAS2R5, ZBTB42, OSR2, TMEM191C, CCL5, CSTL1, SIGLEC1, GDNF, ASB10, RSPO3, RUNDC3A, SOX17, CD160, MS4A6E, TSSK6, SIX6, FAM167B, IGFL3, BSND, ANKRD22, HCRTR1, CRB1, SCNN1G, GIMAP4, BIRC3,
SMCO1, CYP17A1, TPH1, GALP, ANKRD30A, GPRASP1, VPREB3, GPR179, CLNK, ST8SIA4, BTBD16, NR4A3, PTGFR, UBE2U, F7, OR1L8, RGPD1, C8orf74, MPP4, OR2B6, NMUR1, TAS2R43, LY6S, H3-5, STING1,
PHF24, MCHR1, BEND2, CXCL13, TCERG1L, SPATA31C2, HR, SMIM38, DUSP29, TEX46, LITAFD, IRF2-DT, LOC124903372, SMIM45, C20orf204, SMIM35, SERTM2, MINDY4B, MYMK, SPATA22, ABCA9, CSAG1, ITFG1, THPO, TNFRSF18,
TEX101, PTGDR2, CLDN2, PCDHA7, CAPN14, IZUMO4, NPIPB9, DMBX1, CCDC92, NDP, MS4A5, FAM107A, ASIC3, GPR132, SAMD15, SAA4, MS4A13, APOBEC1, USH1G, PAGE4, EIF4E1B, GRK1, ADGRA1, SYNE3, FAM209A,
SCNN1B, PDCD1LG2, AGAP2, LCNL1, EDN3, SI, SYNGR4, KCNA6, ERICH6, HBE1, KRTAP5-11, AQP7, CTXN3, MAMLD1, CGB7, CD53, DRD5, TRADD, ANKFN1, TPSB2, KISS1, TIGD3, FAM135B, DGCR6, CYSLTR1,
ASTL, ANKRD63, ZC3H11D, PTPN22, KCNK9, GP1BB, APOB, HAVCR1, PCDH20, VWC2, NAT16, ZBED6, ATP6V0D2, GOLGA8K, RIIAD1, CCDC177, PSMA8, HTR4, OR52N4, CCNO, A1CF, ADRA1B, TTC36, CASQ1, IL26,
MT1A, NOBOX, PSG3, CD28, DYTN, KCNC2, DNAJC22, TCAP, ACKR3, DEFB134, POTEJ, FADS6, OR8J1, SP100, NYX, PRRX1, CYTH4, WDR44, FRAT2, TTN, H2AC6, PTTG1IP, PCOLCE2, APPL1, MRPL30,
MEIOSIN, TBC1D9B, BET1, RHOC, B4GAT1-DT, KRTAP13-4, MAGIX, CFHR3, GPR20, MOB3C, C1QTNF3, SDF2, ARHGAP11A, CCDC97, SLC12A6, TMEM165, OPTN, UBC, WEE1, CINP, IKBKG, TRPT1, PLCG2, DIXDC1, RAMAC,
EPHA5, SSR2, NOP56, CSTPP1, RRAGB, FASTKD2, STRN4, NT5C3B, CDC26, CCNYL1, MAP3K4-AS1, SERTAD4, IL40, DCST1, MGAM, SH2D5, GPR162, FAM181B, CGAS, MTHFS, MRAS, ELL2, GTF3A, PSMD5, IL1RAPL1,
TTI2

Decreased expression (119):
TCL1A, HS6ST2, ZEB2, FBXO15, SLC17A7, SERF1A, C1QTNF7, PARP15, ABHD1, PCDHGA7, DUSP8, IER5L, RGL4, FRK, TDRD10, CAMK2A, SLC52A1, GMFG, PODNL1, LRRC61, CXCL14, MUCL3, MUC20, PNLDC1, CCNB3,
SLC26A7, ATOH7, PF4V1, UPK1B, PPP2CA, LCP1, IFT52, GSG1L, TRIP11, ZBTB18, AKT2, DZIP3, DNAJC30, RPL38, S100A11, VSTM4, BANK1, RASSF5, C7orf78, GCNT7, PLBD2, WWC3, EMC3, CMBL, KCNJ6,
PHF21B, ZGRF1, CEP135, DACT2, TTC9, BRPF3, RBM43, CPEB2, KCTD19, GNB5, EPS8L2, NAA50, DDX46, USP35, PKHD1L1, ADRA1D, CFAP44, NACC1, KCNC4, SGCD, TAFA5, MEGF9, ADAMTSL4, NIPSNAP3A, ADCY7,
UNC5C, NBPF20, RFFL, KLHDC8A, ZNF319, SERTAD1, LINC02762, BSG, HAT1, CBR4, TCF7L1, PPIE, OGA, GPX2, NPIPB7, ZNF799, DNAJB5, SH2B1, MYO1D, SMDT1, ARHGAP45, PCNX3, CLDN19, DNAJC21, MOAP1,
ITGB1, MCU, PHF5A, GBE1, SPTB, RPS28, VSIG1, KDM8, MRAP, PPP1R3C, CXorf38, BCLAF1, CBY3, ITGA4, USP25, KBTBD4, KLKB1, RENBP, FNDC11

Set: RBMS1
RNA binding motif, single stranded interacting protein 1. This gene encodes a member of a small family of proteins which bind single stranded DNA/RNA. These proteins are characterized by the presence of two sets of ribonucleoprotein consensus sequence (RNP-CS) that contain conserved motifs, RNP1 and RNP2, originally described in RNA binding proteins, and required for DNA binding. These proteins have been implicated in such diverse functions as DNA replication, gene transcription, cell cycle progression and apoptosis. Several transcript variants, resulting from alternative splicing and encoding different isoforms, have been described. A pseudogene for this locus is found on chromosome 12. [provided by RefSeq, Feb 2009] (NCBI Entrez Gene Database, 5937)
